Organism: Homo sapiens
Source: Enrichr library HDSigDB Human 2021
Set type: gene signatures collected for Huntington's disease research
Resource: https://www.hdinhd.org/

Genes (127):
- P3H4 (prolyl 3-hydroxylase family member 4 (inactive))
- GSTM2 (glutathione S-transferase mu 2)
- MOG (myelin oligodendrocyte glycoprotein)
- TP53I13 (tumor protein p53 inducible protein 13)
- PHLDB1 (pleckstrin homology like domain family B member 1)
- AARS2 (alanyl-tRNA synthetase 2, mitochondrial)
- ARHGAP23 (Rho GTPase activating protein 23)
- TKT (transketolase)
- DNAJB2 (DnaJ heat shock protein family (Hsp40) member B2)
- GSTK1 (glutathione S-transferase kappa 1)
- PAQR6 (progestin and adipoQ receptor family member 6)
- CERCAM (cerebral endothelial cell adhesion molecule)
- PLEKHM2 (pleckstrin homology and RUN domain containing M2)
- SORBS3 (sorbin and SH3 domain containing 3)
- C4A (complement C4A (Chido/Rodgers blood group))
- PLLP (plasmolipin)
- SOX10 (SRY-box transcription factor 10)
- CNP (2',3'-cyclic nucleotide 3' phosphodiesterase)
- PEDS1 (plasmanylethanolamine desaturase 1)
- GAL3ST1 (galactose-3-O-sulfotransferase 1)
- CNN3 (calponin 3)
- PLEKHB1 (pleckstrin homology domain containing B1)
- TMEM106C (transmembrane protein 106C)
- PDLIM2 (PDZ and LIM domain 2)
- SLC12A4 (solute carrier family 12 member 4)
- RCBTB1 (RCC1 and BTB domain containing protein 1)
- TCIRG1 (T cell immune regulator 1, ATPase H+ transporting V0 subunit a3)
- FDXR (ferredoxin reductase)
- CYP3A43 (cytochrome P450 family 3 subfamily A member 43)
- VAMP8 (vesicle associated membrane protein 8)
- PCOLCE2 (procollagen C-endopeptidase enhancer 2)
- SMTNL2 (smoothelin like 2)
- BIN1 (bridging integrator 1)
- TAP2 (transporter 2, ATP binding cassette subfamily B member)
- GCAT (glycine C-acetyltransferase)
- PCYT2 (phosphate cytidylyltransferase 2, ethanolamine)
- LLGL1 (LLGL scribble cell polarity complex component 1)
- LMTK1 (lemur tail kinase 1)
- GNG8 (G protein subunit gamma 8)
- PDLIM1 (PDZ and LIM domain 1)
- LGMN (legumain)
- CD81 (CD81 molecule)
- TMEM125 (transmembrane protein 125)
- NMRAL1 (NmrA like redox sensor 1)
- ARAP1 (ArfGAP with RhoGAP domain, ankyrin repeat and PH domain 1)
- TTYH2 (tweety family member 2)
- RGMA (repulsive guidance molecule BMP co-receptor a)
- CYP3A5 (cytochrome P450 family 3 subfamily A member 5)
- SP7 (Sp7 transcription factor)
- OSTF1 (osteoclast stimulating factor 1)
- RAB33B (RAB33B, member RAS oncogene family)
- GLTP (glycolipid transfer protein)
- AGA (aspartylglucosaminidase)
- C4B_2 (complement component 4B (Chido/Rodgers blood group), copy 2)
- ISOC2 (isochorismatase domain containing 2)
- BAK1 (BCL2 antagonist/killer 1)
- LAMP1 (lysosome associated membrane protein 1)
- PHGDH (phosphoglycerate dehydrogenase)
- SEPTIN4 (septin 4)
- PLEKHG3 (pleckstrin homology and RhoGEF domain containing G3)
- CELA1 (chymotrypsin like elastase 1)
- BCAS1 (brain enriched myelin associated protein 1)
- NECAP2 (NECAP endocytosis associated 2)
- GPR37 (G protein-coupled receptor 37)
- PEDS1-UBE2V1 (PEDS1-UBE2V1 readthrough)
- CSF1 (colony stimulating factor 1)
- SCD (stearoyl-CoA desaturase)
- AP5Z1 (adaptor related protein complex 5 subunit zeta 1)
- LDLRAP1 (low density lipoprotein receptor adaptor protein 1)
- CARNS1 (carnosine synthase 1)
- TUBB4A (tubulin beta 4A class IVa)
- GFAP (glial fibrillary acidic protein)
- NOD1 (nucleotide binding oligomerization domain containing 1)
- BCAM (basal cell adhesion molecule (Lutheran blood group))
- RSU1 (Ras suppressor protein 1)
- GSN (gelsolin)
- WSCD1 (WSC domain sialate O sulfotransferase 1)
- EFS (embryonal Fyn-associated substrate)
- NIPAL4 (NIPA like domain containing 4)
- INSC (INSC spindle orientation adaptor protein)
- ADAMTS4 (ADAM metallopeptidase with thrombospondin type 1 motif 4)
- MYO1D (myosin ID)
- RHOC (ras homolog family member C)
- SMIM1 (small integral membrane protein 1 (Vel blood group))
- MVP (major vault protein)
- NEU4 (neuraminidase 4)
- SNX33 (sorting nexin 33)
- HEPACAM (hepatic and glial cell adhesion molecule)
- LMNA (lamin A/C)
- ADAMTSL4 (ADAMTS like 4)
- BFSP2 (beaded filament structural protein 2)
- APOD (apolipoprotein D)
- GHDC (GH3 domain containing)
- EDEM2 (ER degradation enhancing alpha-mannosidase like protein 2)
- ZFP36 (ZFP36 zinc finger CCCH-type)
- MAG (myelin associated glycoprotein)
- PHLDA3 (pleckstrin homology like domain family A member 3)
- MAD1L1 (mitotic arrest deficient 1 like 1)
- PKMYT1 (protein kinase, membrane associated tyrosine/threonine 1)
- TRIOBP (TRIO and F-actin binding protein)
- SRPK3 (SRSF protein kinase 3)
- PACSIN3 (protein kinase C and casein kinase substrate in neurons 3)
- ANKRD40 (ankyrin repeat domain 40)
- CYP20A1 (cytochrome P450 family 20 subfamily A member 1)
- HOMER3 (homer scaffold protein 3)
- TFEB (transcription factor EB)
- DOCK5 (dedicator of cytokinesis 5)
- C4B (complement C4B (Chido/Rodgers blood group))
- CTDSP1 (CTD small phosphatase 1)
- MID1IP1 (MID1 interacting protein 1)
- DUSP10 (dual specificity phosphatase 10)
- CA14 (carbonic anhydrase 14)
- PCSK6 (proprotein convertase subtilisin/kexin type 6)
- ITGB4 (integrin subunit beta 4)
- PLOD1 (procollagen-lysine,2-oxoglutarate 5-dioxygenase 1)
- NKD1 (NKD inhibitor of Wnt signaling pathway 1)
- SLC48A1 (solute carrier family 48 member 1)
- GPT (glutamic--pyruvic transaminase)
- MIR219A2 (microRNA 219a-2)
- CMTM5 (CKLF like MARVEL transmembrane domain containing 5)
- SHISA4 (shisa family member 4)
- CPT2 (carnitine palmitoyltransferase 2)
- RNH1 (ribonuclease/angiogenin inhibitor 1)
- SLC44A1 (solute carrier family 44 member 1)
- HOPX (HOP homeobox)
- CAPG (capping actin protein, gelsolin like)
- NKAIN1 (sodium/potassium transporting ATPase interacting 1)

Gene set: Striatum RNA M47 Module (Bisque4) PMID26900923
Study: PMID:26900923
